Organism: Mus musculus
Source: Enrichr library Aging Perturbations from GEO
Set type: genes differentially expressed between older and younger samples
Resource: http://www.ncbi.nlm.nih.gov/geo/

Up-regulated or higher (180):
Capns1, D8Ertd738e, Ca3, Fkbp8, Rpl13a, Cndp2, Tff2, Ctsd, Hgs, Myh1, Alpk3, Ttr, Grina, Tpt1, Rpl36a, Nefm, Cox6a2, Apod, Myh7, Uchl1, Avil, Tubb3, Tppp3, Gm16374, Sncg,
Tnni2, Pdha1, Lmcd1, Csrp3, Mapk3, Fez1, Stmn2, Ampd1, Gpx3, Ndrg1, Myh2, Dmbt1, Gm6756, Ctsb, Hspb1, Crip2, Bpifb1, Saraf, Pgk1, Atp2a1, Mbp, Neat1, H19, Lyz2, 6430501K19Rik,
Ppp6c, Rpl4, Ndufs2, Hsp90ab1, Gabarap, Atp5f1b, Apoe, Aldoa, Hspb6, Psmd14, Rps14, Sf3b3, Tmbim6, Nckap1, Nefl, Eif4a2, GM19558, Aamp, Tnnt3, Hp, Tpm2, Tuba1a, Spock2, Myl6, Snurf,
Ubb-ps, Rplp2, Krt79, Rps3a1, Fhl1, Hspa8, Rps27, Psap, Actg1, Mylk2, Myoz1, Ndrg4, Eno1b, Cst6, Ppp1r1a, Gng3, Pygm, Dnajb2, Slc25a4, Lyz1, Tagln, Psmd3, Slc25a3, Tmem50b, Dpysl2,
Cwc15, Klc1, Lgals7, Hspa5, Ywhae, Igha, Thy1, Ckm, Ryr1, 4930542D17Rik, Psmb5, Wfdc18, Hexa, Nefh, Mybpc2, Fbxo2, Rhob, Rps6-ps2, Mrfap1, Sptan1, Myh4, Pvalb, Lipf, Fstl1, Gp2,
Fabp7, Calr, Sfr1, Arpc2, Msmo1, Pdk4, Gm5526, Cpne6, Serpinb6a, Ldha, Igkv6-23, Capn2, Hsph1, Uqcrc1, Prph, Oxsr1, Sqstm1, Ftl2-ps, Ptgds, Akap12, Dync1li1, Nucb1, Tnnc2, Gm11190, Gh,
Cox19, Idh2, Scn1b, Tecr, Krt77, Mki67, Vcp, Acads, Pkm, Parm1, Fbxo32, Ywhah, Cbfb, Eef1a1, Ints6, Ftl1, Prelid3b, Hbb-b1, Smarcc2, Hba-a2, Pomgnt1, Hhatl, Anxa5, Actn3, Usp5,
Acta1, Vgll2, Cplx1, Atp1a1, Rpl17-ps10

Down-regulated or lower (420):
1200016E24RIK, 1700052M09Rik, 1700071A11Rik, 1700091H14Rik, 1810064F22Rik, 2700079J08Rik, 9530057J20Rik, A430108E01RIK, Loricrin, Abcd1, Abracl, Acadm, Aco2, Acsl5, Actb, Actc1, Actr3, Adam4, Adipoq, Ahsp, Ak1, Alas2, Aldh2, Amfr, Ankrd13a,
Anxa1, Apoc1, Apoo, Appl2, Aqp1, Arhgdia, Arl6ip5, Atp5f1d, Atp5me, Atp5mf, Atp5pd, Atp6v0e, AU015247, AU040972, AY036118, B2m, BB144871, BC029722, BC094435, Bex3, Bglap2, Bgn, Bpifa1, Bsdc1, C230006B20,
Camp, Cav1, Cbr2, Cbx3, Ccdc22, Ccdc3, Cd200, Cd24a, Cd33, Cd74, Cd81, Cd9, Ceacam9, Cebpb, Ces1d, Cfd, Chchd10, Chil3, Cidea, Ckb, Cldn13, Clta, Clu, Col1a1, Col1a2,
Col3a1, Col6a1, Cox5a, Cox5b, Cox6a1, Cox6b1, Cox6c, Cox7a1, Cox7a2, Cox8a, Cox8b, Coxfa4, Cs, Csde1, Csf1r, Cst3, Scp2, Ctnnb1, Ctse, Ctsk, Cyb5a, Cyc1, Cyp2e1, Cyp2f2, D17H6S56E-5,
Dbi, Dbp, Dcn, Decr1, Dgat2, Dmac1, Dmkn, Dnajc15, Dram1, Dsp, Dusp2, E430024C06RIK, Ech1, Eci1, Ecm1, Eef1b2, Eif3f, Elovl4, Eno3, Ero1a, Esrrb, Ezr, Fa2h, Fam25a, Far2,
Fau, Fnta, Fth1, Furin, Fxyd3, Gabarapl2, Cycs, Gm10221, Gm10268, Gm10269, Gm10335, Gm10709, GM11237, Gm12191, Gm12481, Gm12508, Gm13363, Gm13430, Gm16409, Gm19579, Gm20747, Gm2461, Gm3150, GM3601, Gm4354,
Gm6402, Gm7536, Gm8225, Gm9222, Gnai2, Gng5, Gpx1, Gpx4, Grn, Gsk3a, Gsn, Gsta4, Gsto1, Gstp1, H2-T23, H2ac23, H3f3a, H3f5, Hacd2, Hadh, Hadhb, Hemgn, Higd2a, Hint1, Hmgb1,
Hmgn2-ps1, Hmox2, Hnrnpk, Hnrnpul1, Id1, Idh3b, Idh3g, Ifitm1, Ifitm2, Ifitm3, Igfbp4, Igfbp5, Il17a, Inmt, Inpp5j, Isg20, Itm2b, Kcne4, Klhdc3, Krt15, Krt4, Laptm4a, Laptm4b, Lce1b, Lce1h,
Lce1i, Lcn2, Lgals1, LOC100040645, LOC100044627, LOC100048552, LOC100503055, LOC100503721, LOC100504784, LOC100504949, LOC630855, Lpl, Ltf, Lum, Ly6a, Ly6c1, Lypla2, MARC2, Mb, Mdh1, Mgll, Mgp, Mgst1, Mknk2, Mlf1,
Mmp2, Mnmip1, Mgat1, Morf4l1, Morf4l1-ps1, Mpz, Mt1, Mt2, Mtm1, Myl1, Mylk4, Naca, Ncoa4-ps, Ndufa1, Ndufa13, Ndufa5, Ndufa6, Ndufa7, Ndufa8, Ndufaf8, Ndufb11, Ndufb2, Ndufb6, Ndufs8, Ndufv1,
Ndufv3, Neb, Nfkbia, Ngp, Nme2, Nop10, Ntmt1, Nwd1, Oas1b, Oaz1, Odam, OLFR64, Or52e15, Otos, Pabpc1, Pcna, Pcolce, Pdzk1ip1, Perp, Pex39, Pf4, Pfn1, Pgd, Phlda3, Pigp,
Pik3cd, Pik3r6, Plac8, Plin4, Plxnb2, Ppbp, Ppia, Ppib, Ppp2r1a, Prl, Prss22, Psg28, Psmb7, Ptma, Pmp22, Pxn, Qdpr, Rab3a, Rarres1, Rbbp7, Rbfa, Rbm3, Rbm7, Rbpms2, Reg3g,
Rgcc, Rheb, Rnaset2a, Rnf145, Rpgrip1, Rpl10, Rpl10a, Rpl12, Rpl14, Rpl15, Rpl17, Rpl18, Rpl18a, Rpl19, Rpl21, Rpl22l1, Rpl24, Rpl27, Rpl27a, Rpl28, Rpl3, Rpl31-ps12, Rpl32, Rpl34, Rpl35,
Rpl36, Rpl36al, Rpl37a, Rpl38, Rpl39-ps1, Rpl41, Rpl6, Rpl7, Rpl7a, Rpl9, Rplp0, Rps10, Rps11, Rps12, Rps15, Rps16-ps2, Rps17, Rps18, Rps18-ps6, Rps19, Rps20, Rps23, Rps24, Rps26, Rps27a,
Rps27l, Rps28, Rps29, Rps3, Rps4x, Rps5, Rps6-ps4, Rps7, Rsad2, Rsph3b, S100a11, S100a6, S100a8, S100a9, Saa3, Samsn1, Sar1b, Sbp, Sbsn, Scd1, Scgb3a1, Scn4b, Sdhb, Sdhd, Sdr16c6,
Selenop, Selenow, Sephs2, Serpine2, Serping1, Sf3a2, Sftpd, Shisa5, Shld1, Slc25a39, Slc25a5, Slc30a3, Slc4a1, Snrnp27, Snx17, Spryd7, Spsb3, Srebf1, Sumo2, Tceal9, Tff1, Tkt, Tmcc2, Tmed2, Tmem109,
Tmod1, Tmsb4x, Tnfrsf1a, Trim28, U2af2, Ube2v1, Uba52, Ucp1, Ugt1a10, Uqcrb, Uqcrc2, Vamp8, Vbp1, Vdac3, Vmn1r148, Wfdc2, Ybx3, Ywhaz, Zfp202, Zfp239

Set: Mouse cochlea 4 months vs 15 months GDS2681 aging:95
Study: GDS2681
